Organism: Homo sapiens
Source: Harmonizome dataset Carcinogenome Chemical Perturbation Carcinogenicity Signatures
Set type: small molecule perturbation
Association: gene-small molecule perturbation associations by differential expression of gene following small molecule perturbation
Measurement: gene expression by L1000 assay

Increased expression (11):
- HMOX1 (heme oxygenase 1)
- GNAI1 (G protein subunit alpha i1)
- TIPARP (TCDD inducible poly(ADP-ribose) polymerase)
- HLA-DRA (major histocompatibility complex, class II, DR alpha)
- EXOSC4 (exosome component 4)
- GADD45A (growth arrest and DNA damage inducible alpha)
- IER3 (immediate early response 3)
- PPARG (peroxisome proliferator activated receptor gamma)
- LACTB2 (lactamase beta 2)
- GNG11 (G protein subunit gamma 11)
- TXNRD1 (thioredoxin reductase 1)

Decreased expression (10):
- ANXA3 (annexin A3)
- RGS2 (regulator of G protein signaling 2)
- LAP3 (leucine aminopeptidase 3)
- TES (testin LIM domain protein)
- PSMD10 (proteasome 26S subunit, non-ATPase 10)
- OAT (ornithine aminotransferase)
- TNFSF10 (TNF superfamily member 10)
- IGFBP7 (insulin like growth factor binding protein 7)
- ZNF586 (zinc finger protein 586)
- RPIA (ribose 5-phosphate isomerase A)

Gene set: CRCGN015_MCF10A_48H:B16
beta-naphthoflavone 100.0 um perturbation at 48 h in MCF10A (Carcinogenome)
